Gene set: GSE43106 FatDiet C57BL 6J Mm Chip Liver
Species: Homo sapiens
Database: Enrichr library Diabetes Perturbations GEO 2022
Study: GSE43106
Set type: genes differentially expressed in disease samples or models against controls
Resource: https://appyters.maayanlab.cloud/#/Gene_Expression_T2D_Signatures

Up-regulated or higher (174):
ARHGDIA, PLA1A, ANP32E, TRABD2B, ORM1, FABP5, PYROXD2, AMDHD1, SDC1, GYPC, DAD1, OSGIN1, CISH, PDGFC, GCAT, ABTB2, FOXQ1, EPHX1, ELOVL3, ORM2, GRK5, SPATS2, SLC67A1, LCE1C, NQO1,
GRM8, NME1, NSUN5, MAOA, PDK4, HACL1, TFRC, NOTUM, ETNPPL, ILDR2, QSOX1, NAT8, PDLIM1, GGA2, SELENBP1, LOXL4, MAP2K6, MIF, HDHD3, ELOVL1, SNF8, C2, LRRTM2, UGDH, LASP1,
EPS8L2, CYP39A1, CTH, NPAS2, OBP2A, TSEN15, TRIM13, CSAD, CYP8B1, APOM, ARHGAP24, GCA, CNGB1, SLC39A4, MMP19, SLC13A2, ACTA2, ASNS, TRDN, PDZK1IP1, SLC46A3, AJUBA, AVPR1A, BDH2, CRELD2,
ETHE1, IDH2, TCIRG1, HTATIP2, KRT18, GSTO1, ANXA9, SYVN1, SLC34A2, LANCL1, DPP7, ACMSD, GSTM5, ACSS2, PTPN9, TSKU, CHID1, TBC1D7, SDR9C7, TK1, LSR, CYP7B1, MREG, SEC23B, ALDH1B1,
HAL, CHIC1, FUCA2, TMEM218, TUBA8, PNP, GSTM3, CYP7A1, PRODH, NUCB2, CYP26A1, SH2D4A, DDC, TMEM150A, GSTM2, GPAA1, ANTXR2, AOX1, HES6, TMEM82, GGCX, COQ8A, MAP3K13, SLC6A6, ASAP2,
ALG3, SPEF2, SRGAP3, PRSS8, GSTP1, ADGRF1, CHKA, YPEL2, SUSD4, ADRA1B, GSTA4, EGR1, ITIH5, CRYL1, HHEX, ALPL, RRAS, UBE2U, GRINA, CAD, YIF1B, NT5E, IGFALS, CYP1A2, CYCS,
GSTM1, POFUT4, SLC44A1, SLCO2A1, CDH1, ALDH1L1, GSTM4, ALDOC, MGST3, TRIM68, CNP, C8B, ABCA2, DDOST, SLC50A1, SDF2L1, HSD17B2, GALNS, DHRS9, URAD, TNS1, PHOSPHO1, ZBTB16, UCMA

Down-regulated or lower (187):
ABCA9, ABCD2, ABCG5, ABCG8, ABHD2, ACACA, ADGRE1, AIF1, ALDH3A2, AMER1, ANKRD12, ANXA2, AP3M1, APOA4, APOA5, APOBEC1, ARRDC3, BDH1, BHLHE40, BHLHE41, BNIP3, BRAP, C1QB, C2CD4B, CCDC141,
CCDC180, CCR5, CD300LD, CD36, CD53, CD5L, CEL, CERS6, CFD, CIART, CIDEC, CLEC12A, CLEC1B, CPA1, CPA2, CPB1, CPM, CPT1A, CRAT, CTRB1, CTRL, CTSC, CTSS, CXCL9, CYBB,
CYP17A1, DBP, DDX60, DECR1, DECR2, DIO1, DMBT1, DNTT, DUSP1, ECH1, ECI2, ELOVL2, ELOVL5, ELOVL6, F8, FABP2, FADS1, FADS2, FGD6, FGF21, FNIP2, FPR1, G0S2, GADD45A, GBE1,
GBP2, GBP3, GBP7, GCK, GK, GPD2, GPRIN3, GUCY1A2, GYS2, HAMP, HERC6, HYKK, IFI44, IFIT1, IGFBP1, IL15RA, INHBE, IVNS1ABP, KLF10, KRTAP10-4, LDHA, LILRA5, LIPG, LPIN1, LPIN2,
LY86, MARCKS, MERTK, MFSD2A, MGLL, MNDA, MOXD1, MPEG1, MTNR1A, MYO9A, NAALADL2, NAMPT, NOCT, NR1D2, NXPE2, OSBPL8, P2RY1, PCK1, PCTP, PDCD10, PER3, PEX11A, PGAP1, PGM3, PIK3R1,
PLEKHF1, PLIN2, PNLIP, PNLIPRP1, PNLIPRP2, PPARA, PPM1K, PPP2R3A, PRG4, PRSS2, PTPRC, QTMAN, RAB11FIP2, RAB30, RALGAPA2, RALGPS2, RASSF3, RGS16, RGS5, RIPK2, RNF186, RNPC3, RTN4, SAA2, SAMD9L,
SEL1L3, SERPINA6, SERPINA7, SH3BGRL2, SLC10A2, SLC17A8, SLC20A1, SLC22A7, SLC23A2, SLC25A25, SLC25A30, SLC25A36, SLC25A47, SORBS1, SPC25, STAP1, STEAP4, SYCN, TAF1D, TEF, TFF3, TIMD4, TIPARP, TIPE1, TMEM86A,
TPM2, TYROBP, ULK1, VCAM1, VNN1, VWA8, WDR73, WEE1, ZBED5, ZBTB44, ZC3H12C, ZG16
